Organism: Homo sapiens
Source: CM4AI KOLF21J CRISPRi Gene Perturbation Atlas, Harmonizome

Up-regulated genes (230):
AAAS, ABCB11, ADAMTSL2, AGAP2, AGR2, ALX4, AMBP, AMY1A, APOA5, AR, ASB15, ASGR2, ATOH8, ATXN7L2, AZGP1, BAHCC1, BANF2, BFSP2, BICRA, BKGD, BLNK, BMPR1B, BRWD1, BTNL8, C11orf86,
C1QTNF9, C2CD4A, C3orf22, CALML6, CCDC154, CCDC87, CCN5, CD24, CD28, CDC50A, CDKN2B, CELF3, CELSR2, CFAP65, CIMAP2, CISD1, CLCN5, CLDN22, CLK4, CSAG2, CST7, CTNNA1, CYBB, CYP4F12, DDN,
DECR1, DEFB124, DENND1C, DIS3L2, DLK1, DNAJC5B, DNM1L, DRD2, EGR3, ENDOU, ENPP6, EPCIP, FAM219B, FAM228A, FATE1, FBXL8, FBXO40, FBXO47, FCGR2B, FGF20, FNDC9, FOXN4, FRG2C, GCKR, GFRA3,
GNA15, GOLGA8J, GPSM2, HIGD1B, HJV, HLA-DPA1, HLA-E, HLF, HMGB2, HPRT1, HSPB9, IL16, IL21, IL22RA1, ITIH2, IZUMO4, KBTBD6, KCNA1, KLK7, KRT77, LBX2, LGI1, LRRIQ4, MAGIX, MED31,
METTL21C, MINAR1, MINDY1, MISP, MORN1, MPL, MROH6, MROH9, MS4A13, MS4A4E, MSMP, MVP, NAA11, NCF1, NDST4, NEK11, NLRP6, NOTUM, NR4A1, NUGGC, OGDHL, OLFM4, OR13A1, OR14J1, OSBPL10,
PCDHA7, PCDHGA2, PCSK1N, PDC, PER3, PIK3R6, PLA1A, PLA2G15, PLA2G4D, PLA2G4E, PLET1, POLR3H, POU4F1, PRICKLE4, PRR4, PSAPL1, PSCA, PSORS1C1, PTPRC, QRFP, RAD51AP2, RAD54L2, RAP1A, RASA4B, RBBP8NL,
RBCK1, RBM3, REDIC1, REG1A, RLIG1, RLN2, RORC, RPL34, RPL5, RPS13, RTN4RL1, SCML2, SCNN1A, SEC14L6, SERPINA12, SHROOM3, SIGLEC7, SLC12A3, SLC16A11, SLC39A9, SLC6A20, SLC9A3, SLC9D1, SMG7, SNRPF,
SORT1, SPANXD, SPATA17, SPINK14, SPMAP1, SRPX2, SST, SSTR5, ST6GALNAC2, STAT6, SWI5, SYCP2, TAS1R3, TBPL2, TBX22, TCERG1L, TEX2, TEX35, TFEC, TIGD3, TK1, TLR1, TMEM238L, TMEM40, TMEM53,
TMEM67, TNFRSF19, TNFSF15, TOR1A, TP63, TRAPPC8, TREM2, TRIM55, TRPC5OS, TSPAN1, TTF1, TUBA3D, TYR, UBQLN3, UQCRB, VILL, VSIR, VXN, WFDC6, WNT7A, WNT8B, YEATS2, ZNF121, ZNF441, ZNF648,
ZNF670, ZNF727, ZNF736, ZNF76, ZNF836

Silenced gene: ANXA11
